Gene set: BRD-K93123848_RAF 265_HCC515_24_h_1.11_um
Species: Homo sapiens
Database: Harmonizome dataset LINCS L1000 CMAP Signatures of Differentially Expressed Genes for Small Molecules
Set type: small molecule perturbation
Association: gene-small molecule associations by differential expression of gene following small molecule perturbation
Measurement: gene expression by L1000 assay

Increased expression (58):
- TARS1 (threonyl-tRNA synthetase 1)
- RNASE1 (ribonuclease A family member 1, pancreatic)
- IGKV4-1 (immunoglobulin kappa variable 4-1)
- ALDH6A1 (aldehyde dehydrogenase 6 family member A1)
- BLTP2 (bridge-like lipid transfer protein family member 2)
- IGKV1-5 (immunoglobulin kappa variable 1-5)
- MICAL2 (microtubule associated monooxygenase, calponin and LIM domain containing 2)
- CALML3 (calmodulin like 3)
- MTHFD2 (methylenetetrahydrofolate dehydrogenase (NADP+ dependent) 2, methenyltetrahydrofolate cyclohydrolase)
- NEAT1 (nuclear paraspeckle assembly transcript 1)
- LAPTM5 (lysosomal protein transmembrane 5)
- FXYD3 (FXYD domain containing ion transport regulator 3)
- PLCB1 (phospholipase C beta 1)
- GARS1 (glycyl-tRNA synthetase 1)
- CLIC4 (CLIC family member 4)
- PSAT1 (phosphoserine aminotransferase 1)
- FOSL1 (FOS like 1, AP-1 transcription factor subunit)
- EIF4EBP1 (eukaryotic translation initiation factor 4E binding protein 1)
- FN1 (fibronectin 1)
- GANAB (glucosidase II alpha subunit)
- ATF4 (activating transcription factor 4)
- MAFF (MAF bZIP transcription factor F)
- VAT1 (vesicle amine transport 1)
- DUSP5 (dual specificity phosphatase 5)
- CFD (complement factor D)
- UCHL1 (ubiquitin C-terminal hydrolase L1)
- PTGS1 (prostaglandin-endoperoxide synthase 1)
- PDGFD (platelet derived growth factor D)
- LAMP3 (lysosome associated membrane protein 3)
- DNAJC12 (DnaJ heat shock protein family (Hsp40) member C12)
- LPAR1 (lysophosphatidic acid receptor 1)
- LDLR (low density lipoprotein receptor)
- EPRS1 (glutamyl-prolyl-tRNA synthetase 1)
- CRISP3 (cysteine rich secretory protein 3)
- TSC22D1 (TSC22 domain family member 1)
- LAPTM4B (lysosomal protein transmembrane 4 beta)
- SLC7A11 (solute carrier family 7 member 11)
- TPP1 (tripeptidyl peptidase 1)
- SCNN1A (sodium channel epithelial 1 subunit alpha)
- CPA3 (carboxypeptidase A3)
- IGKC (immunoglobulin kappa constant)
- RGCC (regulator of cell cycle)
- PHGDH (phosphoglycerate dehydrogenase)
- HSD17B11 (hydroxysteroid 17-beta dehydrogenase 11)
- SQSTM1 (sequestosome 1)
- MME (membrane metalloendopeptidase)
- H2AC6 (H2A clustered histone 6)
- CA1 (carbonic anhydrase 1)
- PHLDA1 (pleckstrin homology like domain family A member 1)
- TSPAN8 (tetraspanin 8)
- YARS1 (tyrosyl-tRNA synthetase 1)
- PLAC8 (placenta associated 8)
- THBS1 (thrombospondin 1)
- MIR22HG (MIR22 host gene)
- TIPARP (TCDD inducible poly(ADP-ribose) polymerase)
- ASNS (asparagine synthetase (glutamine-hydrolyzing))
- 1060P11.3
- PYCR1 (pyrroline-5-carboxylate reductase 1)

Decreased expression (56):
- TYMS (thymidylate synthetase)
- QPRT (quinolinate phosphoribosyltransferase)
- MYBL1 (MYB proto-oncogene like 1)
- KRT17 (keratin 17)
- TMEM255A (transmembrane protein 255A)
- GTSE1 (G2 and S-phase expressed 1)
- EZH2 (enhancer of zeste 2 polycomb repressive complex 2 subunit)
- PLK1 (polo like kinase 1)
- KIF20A (kinesin family member 20A)
- NFIB (nuclear factor I B)
- FABP7 (fatty acid binding protein 7)
- IGFBP3 (insulin like growth factor binding protein 3)
- YKT6 (YKT6 vesicular SNARE protein)
- RAD51C (RAD51 paralog C)
- KANK1 (KN motif and ankyrin repeat domains 1)
- C3 (complement C3)
- SLC75A1 (solute carrier family 75 member 1)
- ASF1B (anti-silencing function 1B histone chaperone)
- HILPDA (hypoxia inducible lipid droplet associated)
- CRABP2 (cellular retinoic acid binding protein 2)
- DBI (diazepam binding inhibitor, acyl-CoA binding protein)
- CEP55 (centrosomal protein 55)
- FANCI (FA complementation group I)
- LTF (lactotransferrin)
- ELF5 (E74 like ETS transcription factor 5)
- PRKCH (protein kinase C eta)
- NRN1 (neuritin 1)
- H2AZ2 (H2A.Z variant histone 2)
- H4C3 (H4 clustered histone 3)
- LOC100505650
- CASP10 (caspase 10)
- ATF5 (activating transcription factor 5)
- SERPINA3 (serpin family A member 3)
- ERBB2 (erb-b2 receptor tyrosine kinase 2)
- BATF3 (basic leucine zipper ATF-like transcription factor 3)
- HELLS (helicase, lymphoid specific)
- PGAM1 (phosphoglycerate mutase 1)
- PSRC1 (proline and serine rich coiled-coil 1)
- TMEM97 (transmembrane protein 97)
- TOP2A (DNA topoisomerase II alpha)
- H2AX (H2A.X variant histone)
- CDK1 (cyclin dependent kinase 1)
- NR2F2 (nuclear receptor subfamily 2 group F member 2)
- ASPM (assembly factor for spindle microtubules)
- PDLIM1 (PDZ and LIM domain 1)
- NUSAP1 (nucleolar and spindle associated protein 1)
- ALOX15B (arachidonate 15-lipoxygenase type B)
- RRM2 (ribonucleotide reductase regulatory subunit M2)
- SFRP1 (secreted frizzled related protein 1)
- PLBD1 (phospholipase B domain containing 1)
- MFAP5 (microfibril associated protein 5)
- BIRC5 (baculoviral IAP repeat containing 5)
- PCLAF (PCNA clamp associated factor)
- PEG3 (paternally expressed 3)
- EFHD1 (EF-hand domain family member D1)
- DIPK1A (divergent protein kinase domain 1A)
